# BRD-K55581069

Organism: Homo sapiens
Source: Harmonizome dataset LINCS L1000 CMAP Chemical Perturbation Consensus Signatures
Set type: small molecule perturbation
Association: gene-small molecule associations by differential expression of gene following small molecule perturbation
Measurement: gene expression by L1000 assay

Increased expression (184):
CDC7 GDF3 PSRC1 C1RL RBL1 DPPA4 NHLRC2 NANOG MAGEF1 ITGA8 SH2D4A ACTR8 SBSPON KIF18B TMEM80 HAS2 ASIC1 PBX1 XRCC2 KCND3 FGF4 USP49 PDSS2 KCNK3 NAA40
ZMYM4 PODXL NACC2 MAP2K7 SMCHD1 KNL1 TLL1 FAM135A SPTLC3 ANP32A ADGRL1 TRPC3 SMC3 GRIA4 SUGP2 GLOD4 LATS1 PPP4R1 KEAP1 HTR2C NDUFAF7 PPP1R26 TPM4 CFAP68 IGFBP7
IFT140 MID1 CCDC85B VEZT VHL SPDL1 PRR16 ZMYM3 GEMIN4 MRPS14 LDLRAD4 ZNF257 CAMK1G GRIK1 TUBGCP3 TACR1 LOC202181 SLC14A1 CYP2U1 TMA16 C3orf18 SOCS5 YLPM1 ZNF248 NEK1
ZNF287 TLE2 LRP5L SLCO1B3 UBP1 EMSY AGBL3 KCNH6 POLD3 MAGIX NME6 WDR82 CDK2AP1 FAM66D DYM TRMT1L PIWIL2 GABRR1 PFN2 TBL1Y ICE2 NXN ATP4B NR2F1 HCN2
C1orf216 RAG2 CPB1 CBLIF HMGN4 LOXL2 DRD1 GPR63 LRP6 ZNF80 HNRNPR FGF20 CEP295 CPSF7 KISS1 SCRN3 PRR11 ZNF214 EOGT CDKN2AIP FADD ZIC4 RASSF2 CTDNEP1 CFAP43
HS3ST3B1 KANK2 FCN2 DDX19A TRMT9B NAA15 ZNF157 SPATA31F2P PRORP PDE4A RAG1 ITGB1 RAD23A THNSL1 IL12B CDH8 KLHL29 DNMT3L LDHB CCDC88A HSD17B3 KCTD3 CCDC102B MAGEC3 ZBTB20
WNT3 HNRNPD BPNT1 CEP192 RHOBTB3 GAST BAHCC1 RHOA HRH4 TCP10L POLR1B ASTN1 SELPLG SLITRK3 DCAF16 CST4 SMAD6 NCAPG2 AZF1 VAV1 UTF1 ABCE1 ADGB ZNF44 NUCKS1
NFIX GOSR1 RAB9BP1 ACOXL ZNF587 TAS2R4 KCNJ10 EPHA7 CROCCP3

Decreased expression (187):
TSC22D3 NFIL3 OSER1 HERPUD1 HYOU1 GAS7 BACH1 RIPK2 BTG1 DUSP8 DYRK3 ISG20 ITGB5 SPTLC2 ZNF473 PPP1R15A CHMP2A SPSB1 KLF6 IL22RA1 SLC1A4 HSP90B2P PDIA4 SPACA9 SIK1
CBR1 CRNN RGCC STX1A VRK3 NDUFA3 RGS2 LGALS4 COL17A1 DDIT4 FMR1 FEM1C HSPA6 KLK13 ITGB3 ATF3 TM4SF5 HBP1 DBNDD1 KLHL21 SLC19A2 CHIC2 CLTB NOS1AP HBEGF
MAFB PLK3 MTSS1 STK25 IRS2 DNAJB9 XBP1 COPS8 KIAA0513 SYN1 SLC38A1 SERF2 MREG PNP CDK2AP2 HMGCS1 DNAJC6 MTMR14 ACOT7 SPTBN2 TMEM140 HPSE LDLR MAFF CEBPB
IRF8 TOP6BL CD55 C2CD2L MYOM2 ERP44 ADAP1 BHLHE40 CEBPG MCL1 NEDD9 KLF4 BAG3 RNF103 HMGCR PELI1 BCL10 CSF2 SLC18A2 CLC CRCT1 ZNF365 UCHL1 LRIF1 ACVR1B
STX7 ZNF706 PPP1R7 CCT5 EMP1 EIF1B RER1 FOXO1 INSIG1 MUC2 SQLE GSN ARHGEF5 COX5B EPS8L3 MDH2 RAB40B BST1 MYO1A PREP NEFM CCL20 IDI1 NHS LY9
ANXA13 LIN37 NR1I2 PMM1 GABPB1 SLURP1 SEC61B SLIT1 ETS2 MUC13 PIGT OSBPL2 AREG CYP51A1 CDK7 HSD17B12 GORASP2 MNMIP1 PPIB CHCHD7 ARID5B GUK1 ARF1 HTATIP2 LAMP5
MAP1LC3B RMND5A USPL1 CYP19A1 TNFAIP3 NAB2 RPS27 GLI3 KIFAP3 CT55 PNRC1 MARCHF2 TRIB1 CTAGE9 GEM AACS FICD TAOK3 NRIP1 LRRC42 GADD45G DLX2 ITIH5 ITPKC MXD4
KLK12 COX6B1 ARK2N UBE2V1 BRPF1 FARP2 ING1 TLE3 SLC3A2 AOC1 SSR4 SOX4
